Organism: Homo sapiens
Source: Harmonizome dataset Tahoe Therapeutics Tahoe 100M Perturbation Atlas
Set type: drug perturbation
Association: gene-drug perturbation associations by differential expression of gene following drug perturbation
Measurement: gene expression by RNA-seq

Increased expression (100):
MUC16, IFIT2, HIVEP2, ESYT2, OASL, MAP4K4, PLOD2, NAMPT, MMAB, TRIO, PMAIP1, FTH1, SPAG9, CHD1, ISG20, YWHAG, STAT3, FAF1, ACSL3, PCBP2, RAB7A, MAP3K4, DUSP5, PTBP3, ITSN2,
SDK1, ATP2B4, ISG15, RND3, TOP1, SMURF1, KYNU, DENND1B, BRD2, SKP1, LAMB3, ELL2, KMT2C, GPHN, B4GALT1, PPP1R15A, ARL5B, JAK1, P3H2, SRGAP1, GDF15, RIGI, KMT2E, BNIP3, SRPK2,
ZNRF2, TLN1, CCSER1, SIPA1L3, NR3C1, JMY, NECTIN4, DENND4A, SERPINE1, RABGEF1, RELB, RSRC2, CDK6, CLIC4, COL5A2, IL6ST, HSP90AB1, JUN, KRT17, MUC5B, PRKCE, VIM, NCAM1, ZC3HAV1, CYP1B1,
NUP58, NR4A2, SF1, SPRED2, CCNL1, POLR2A, IFIH1, CRIM1, RPL12, MYOF, ASPH, TAF1D, BHLHE40, OAS1, CDK8, KDM6A, CALU, ARPC1A, RAI14, MBNL1, ZFP36L1, ARIH1, FEZ2, EGLN3, CXCL8

Decreased expression (100):
ITGA2, BACE2, HSP90B1, ATOSA, LMO7, MYO1E, ERO1A, DSCAM, SEMA3C, PRELID2, ANXA2, ATP2C2, TMSB10, SMOC1, KANSL1, NPEPPS, MGAT5, PTPN12, SVIL, PITPNC1, F3, ERBIN, PTMA, NEBL, AGAP1,
ANTXR2, GRB10, HSP90AA1, YWHAZ, LOC112694756, KLF5, INPP4B, CNOT2, AHNAK, RBM47, TMCC3, CCNI, PPARD, CEMIP, JMJD1C, ZNF217, BRIP1, MAGI2, KATNBL1, VCL, RORA, FMN1, BTG1, S100A10, TXNIP,
CDK12, EXT1, PERP, ZMYND8, TMTC2, NIPBL, LAMC2, HNRNPU, NCOR2, MYO5C, ERRFI1, S100A9, DDX17, DENND1A, SAMD4A, RPL34, POTEF, FTL, IQGAP1, ANKRD17, INHBA, ITGB1, PAG1, BZW1, BPTF,
KDM3A, ANKRD36C, GAPDH, TJP2, ARHGAP5, DSG2, FOXO1, PLAUR, IGF1R, IFI16, APBB2, WARS1, FGD6, PSEN1, TPM4, IGFBP3, CSDE1, TANC2, GPC6, CALM1, UBE2H, ARHGAP21, ZFAND6, TCF7L2, PRSS23

Gene list: Idarubicin (hydrochloride)_NCI-H2122
Idarubicin (hydrochloride) perturbation in NCI-H2122 cell line (Tahoe Therapeutics)
